Gene set: CPC006 HCC515 6H-tg101348-11.1
Species: Homo sapiens
Database: Enrichr library LINCS L1000 Chem Pert
Set type: genes differentially expressed after treatment with a drug or compound
Resource: https://clue.io/

Up-regulated or higher (82):
- AKAP8L (A-kinase anchoring protein 8 like)
- ALG12 (ALG12 alpha-1,6-mannosyltransferase)
- AMDHD2 (amidohydrolase domain containing 2)
- APOBEC3A (apolipoprotein B mRNA editing enzyme catalytic subunit 3A)
- APOE (apolipoprotein E)
- ARHGAP28 (Rho GTPase activating protein 28)
- ARID1A (AT-rich interaction domain 1A)
- ASRGL1 (asparaginase and isoaspartyl peptidase 1)
- ATN1 (atrophin 1)
- ATP6V0A2 (ATPase H+ transporting V0 subunit a2)
- ATP9B (ATPase phospholipid transporting 9B)
- BAX (BCL2 associated X, apoptosis regulator)
- BAZ2A (bromodomain adjacent to zinc finger domain 2A)
- BCL7C (BAF chromatin remodeling complex subunit BCL7C)
- BTF3P11 (basic transcription factor 3 pseudogene 11)
- BUB1 (BUB1 mitotic checkpoint serine/threonine kinase)
- C2orf72 (chromosome 2 open reading frame 72)
- C5 (complement C5)
- CA12 (carbonic anhydrase 12)
- CACNA1D (calcium voltage-gated channel subunit alpha1 D)
- CACTIN (cactin, spliceosome C complex subunit)
- CALD1 (caldesmon 1)
- CAP2 (cyclase associated actin cytoskeleton regulatory protein 2)
- CAPN10 (calpain 10)
- CAPN9 (calpain 9)
- CBLL1 (Cbl proto-oncogene like 1)
- CCND2 (cyclin D2)
- CD4 (CD4 molecule)
- CFH (complement factor H)
- CHMP4A (charged multivesicular body protein 4A)
- CHRDL1 (chordin like 1)
- CLEC4A (C-type lectin domain family 4 member A)
- COX7C (cytochrome c oxidase subunit 7C)
- CPA2 (carboxypeptidase A2)
- DECR2 (2,4-dienoyl-CoA reductase 2)
- DHTKD1 (dehydrogenase E1 and transketolase domain containing 1)
- DPT (dermatopontin)
- DYRK2 (dual specificity tyrosine phosphorylation regulated kinase 2)
- EI24 (EI24 autophagy associated transmembrane protein)
- EPOR (erythropoietin receptor)
- ETV2 (ETS variant transcription factor 2)
- FAH (fumarylacetoacetate hydrolase)
- FBXO24 (F-box protein 24)
- FOSL2 (FOS like 2, AP-1 transcription factor subunit)
- GALR2 (galanin receptor 2)
- GAPDH (glyceraldehyde-3-phosphate dehydrogenase)
- GNAQ (G protein subunit alpha q)
- GZMH (granzyme H)
- HIGD1B (HIG1 hypoxia inducible domain family member 1B)
- HUS1 (HUS1 checkpoint clamp component)
- IGHM (immunoglobulin heavy constant mu)
- IGSF3 (immunoglobulin superfamily member 3)
- ITCH (itchy E3 ubiquitin protein ligase)
- LEPR (leptin receptor)
- LIG3 (DNA ligase 3)
- MAP2K2 (mitogen-activated protein kinase kinase 2)
- MEIS3P1 (Meis homeobox 3 pseudogene 1)
- MSX1 (msh homeobox 1)
- NAXD (NAD(P)HX dehydratase)
- NBR1 (NBR1 autophagy cargo receptor)
- NCR3 (natural cytotoxicity triggering receptor 3)
- NOTCH1 (notch receptor 1)
- NR0B1 (nuclear receptor subfamily 0 group B member 1)
- NR0B2 (nuclear receptor subfamily 0 group B member 2)
- OLFM1 (olfactomedin 1)
- PARD3 (par-3 family cell polarity regulator)
- PNP (purine nucleoside phosphorylase)
- PPBP (pro-platelet basic protein)
- PSG1 (pregnancy specific beta-1-glycoprotein 1)
- RAD50 (RAD50 double strand break repair protein)
- SKP1 (S-phase kinase associated protein 1)
- SORBS3 (sorbin and SH3 domain containing 3)
- TAF1A (TATA-box binding protein associated factor, RNA polymerase I subunit A)
- TAF4 (TATA-box binding protein associated factor 4)
- TAOK2 (TAO kinase 2)
- TCF12 (transcription factor 12)
- TCP10L3 (t-complex 10 like 3 (pseudogene))
- TGFB2 (transforming growth factor beta 2)
- VWA7 (von Willebrand factor A domain containing 7)
- WASHC3 (WASH complex subunit 3)
- XK (X-linked Kx blood group antigen, Kell and VPS13A binding protein)
- ZNF512B (zinc finger protein 512B)

Down-regulated or lower (81):
- MISP (mitotic spindle positioning)
- ATP2C1 (ATPase secretory pathway Ca2+ transporting 1)
- STK25 (serine/threonine kinase 25)
- ARHGAP25 (Rho GTPase activating protein 25)
- ASIC2 (acid sensing ion channel subunit 2)
- KNG1 (kininogen 1)
- MAP2K4 (mitogen-activated protein kinase kinase 4)
- SLF2 (SMC5/6 complex localization factor 2)
- LRRC15 (leucine rich repeat containing 15)
- CCN2 (cellular communication network factor 2)
- RNH1 (ribonuclease/angiogenin inhibitor 1)
- FGFR2 (fibroblast growth factor receptor 2)
- AMMECR1 (AMMECR nuclear protein 1)
- FXYD6 (FXYD domain containing ion transport regulator 6)
- B3GALT1 (beta-1,3-galactosyltransferase 1)
- DIRAS3 (DIRAS family GTPase 3)
- AK2 (adenylate kinase 2)
- ALMS1 (ALMS1 centrosome and basal body associated protein)
- SMNDC1 (survival motor neuron domain containing 1)
- CACNB1 (calcium voltage-gated channel auxiliary subunit beta 1)
- NPBWR2 (neuropeptides B and W receptor 2)
- CASP3 (caspase 3)
- EPS8 (EGFR pathway substrate 8, signaling adaptor)
- GATA3 (GATA binding protein 3)
- PLEKHH3 (pleckstrin homology, MyTH4 and FERM domain containing H3)
- LSM14A (LSM14A mRNA processing body assembly factor)
- ACSBG1 (acyl-CoA synthetase bubblegum family member 1)
- CISD1 (CDGSH iron sulfur domain 1)
- ITGB3BP (integrin subunit beta 3 binding protein)
- POP4 (POP4 ribonuclease P/MRP subunit)
- BICD2 (BICD cargo adaptor 2)
- CDC42EP2 (CDC42 effector protein 2)
- ARHGAP35 (Rho GTPase activating protein 35)
- AURKA (aurora kinase A)
- ALX3 (ALX homeobox 3)
- RAC2 (Rac family small GTPase 2)
- PHKB (phosphorylase kinase regulatory subunit beta)
- CLN3 (CLN3 lysosomal/endosomal transmembrane protein, battenin)
- TIMM9 (translocase of inner mitochondrial membrane 9)
- RRP1B (ribosomal RNA processing 1B)
- SOX11 (SRY-box transcription factor 11)
- IPO13 (importin 13)
- CLN5 (CLN5 lysosomal BMP synthase)
- TSPAN3 (tetraspanin 3)
- APBB2 (amyloid beta precursor protein binding family B member 2)
- ALDH3A1 (aldehyde dehydrogenase 3 family member A1)
- ARHGEF17 (Rho guanine nucleotide exchange factor 17)
- CDC27 (cell division cycle 27)
- NALF1 (NALCN channel auxiliary factor 1)
- AQP1 (aquaporin 1 (Colton blood group))
- FAM149B1 (family with sequence similarity 149 member B1)
- NUSAP1 (nucleolar and spindle associated protein 1)
- RPL18 (ribosomal protein L18)
- SNHG20 (small nucleolar RNA host gene 20)
- JMJD6 (jumonji domain containing 6, arginine demethylase and lysine hydroxylase)
- PCM1 (pericentriolar material 1)
- KCNQ3 (potassium voltage-gated channel subfamily Q member 3)
- CCL5 (C-C motif chemokine ligand 5)
- ATP6V1D (ATPase H+ transporting V1 subunit D)
- TCERG1 (transcription elongation regulator 1)
- LPGAT1 (lysophosphatidylglycerol acyltransferase 1)
- GAPDH (glyceraldehyde-3-phosphate dehydrogenase)
- EED (embryonic ectoderm development)
- CLDN7 (claudin 7)
- ZNF148 (zinc finger protein 148)
- CASP10 (caspase 10)
- AMIGO2 (adhesion molecule with Ig like domain 2)
- ASMT (acetylserotonin O-methyltransferase)
- TFAP2A (transcription factor AP-2 alpha)
- NRAS (NRAS proto-oncogene, GTPase)
- PMP22 (peripheral myelin protein 22)
- DKK3 (dickkopf Wnt signaling pathway inhibitor 3)
- SHLD2 (shieldin complex subunit 2)
- KDM4B (lysine demethylase 4B)
- EHMT1 (euchromatic histone lysine methyltransferase 1)
- PNLIPRP2 (pancreatic lipase related protein 2 (gene/pseudogene))
- AKR1C1 (aldo-keto reductase family 1 member C1)
- CYP3A43 (cytochrome P450 family 3 subfamily A member 43)
- SH3BP5 (SH3 domain binding protein 5)
- CYTH1 (cytohesin 1)
- CAD (carbamoyl-phosphate synthetase 2, aspartate transcarbamylase, and dihydroorotase)
